Markers Of Zona Incerta In Ventral Thalamus PMID22996553
Mus musculus, Enrichr library HDSigDB Mouse 2021

Study: PMID:22996553
Set type: gene signatures collected for Huntington's disease research
Resource: https://www.hdinhd.org/

Genes (94):
Agr2 Ankfn1 Bnc2 Ccno Cd300ld4 Cd300lf Cd5 Cdca7 Cfap52 Chodl Clec4g Cltrn Cox6b2 Csf2 Dach2 Ddc Dgkk Dhdh Dlec1 Dnaaf4 Dnai1 Dnai2 Doc2a Efcab6 Egfl6
Epcam F12 F2 Fam216b Fgf20 Fmr1nb Fzd7 Gabra4 Gfra2 Gpr88 Guca1a Gypa Hpd Hs3st2 Hs6st2 Htr1a Kcnj6 Maoa Marchf4 Morn5 Ngb Nkx2-1 Nsun7 Oca2 Onecut1
Otp Parpbp Pitpnm1 Pla2g3 Plch1 Pmch Pou4f1 Prph Ptger3 Pth2r Ptpn5 Rnd3 Rsph9 Rtp1 Scgn Sema3a Sim1 Slc17a3 Slc27a2 Slc35f4 Sln Smad6 Snx20 Spag17 Spata18
Sstr2 Sytl5 Tektl1 Tfap4 Tmem215 Tmem255a Tmem61 Tmem67 Tmt1b Tnmd Tnni3 Trdn Trpc5 Tspan2 Tulp1 Ube2ql1 Uncx Vsig1 Wscd2
